RBFA
Homo sapiens, Harmonizome dataset CM4AI KOLF21J CRISPRi Gene Perturbation Atlas

ribosome binding factor A (putative).  (NCBI Entrez Gene Database, 79863)

Set type: gene perturbation
Association: gene-gene perturbation associations by differential expression of gene A following perturbation of gene B
Measurement: gene expression by RNA-seq

Increased expression (238):
SIX1, ZNF662, NOD2, GJB4, REPS2, UCP3, ARHGAP36, TLX2, GPR20, GIMAP4, FBLN7, GLUD2, TMEM176B, HMGCLL1, ABCC9, SOX1, MYBPHL, CDH6, MS4A4E, MS4A4A, ADGRE3, NPPC, IGFL3, POSTN, B3GALT2,
TDRD6, GSTT2, CRYAA, CDRT15, MAS1, LVRN, SPAG8, LEP, CCDC87, FAM81B, CYP4B1, CPLX4, TMEM177, OR2AJ1, PARP10, GPR183, ATP8B4, ATP8B1, CCDC38, ATOH7, GRIN2C, ACOT12, PRDM13, DSPP, SRL,
C3orf85, MCHR1, VN1R1, PKD2L1, LMNTD1, TMPRSS7, TMPRSS5, RASD1, OR51M1, OR7D2, TRPA1, TMOD4, SLC7A11, PRR20G, H2BW2, TAFA3, CFAP20DC, GPRASP3, CCN5, FAM240B, TTLL13, ACP3, GOLGA6L7, ATP6V1G2, SYT15,
RNF183, IRF5, C1orf87, DMP1, PCDHA7, OR4N2, RTCB, PVRIG, FAM153A, SLC22A11, WEE2, CHRD, CCR6, METTL8, ABCB11, FAM131C, CCR8, C1QTNF2, KLRF1, ZAN, HSPB6, MAG, DSG1, MS4A6E, FXYD2,
PDCD1LG2, CXCR5, DEFB107B, HIRA, ADORA3, HSD17B13, GPR12, PTAR1, KLHDC1, NXNL1, OR56A4, MRGPRE, REG1A, MEIS2, MAGEB17, ARHGAP40, MEPE, ZMYND19, CTAGE9, KRT222, ADAP1, SCNN1B, VSTM1, HLA-DQA1, LRRC19,
MLIP, FBXO47, FBXO40, ZCCHC12, KISS1, TEKT1, ISL2, CD248, C16orf78, NPFFR1, CD27, GOLGA6B, INHA, GBX2, ECM1, ZC2HC1B, FGF16, PTPN7, SLCO1C1, FRMPD1, CAMK2B, TCN1, ADAM29, FOXG1, TMEM88,
MAGEC3, GOLGA8N, GOLGA8T, NLRP14, UFSP1, CD34, DDX4, EPX, CARD9, MAPK11, CXorf58, TECRL, TTC24, DBX2, MAPK15, PLA2G5, ATG5, MRAS, ESYT2, NAT16, PRRC2C, UCKL1, EIF2S1, ABCA3, RPS16,
MAEA, RBFOX1, NOP56, MAT2B, MUSTN1, AKAP3, SH2B1, TYMP, PRUNE2, HERC4, CLCN6, TP63, RAB11FIP2, IL11, RPL12, FTL, SLC35E2B, GTF2F2, CCND3, DNAI4, ETV1, TXN, GTF3C5, GXYLT2, LARGE1,
GCNT4, CCDC186, NTNG2, WIZ, EXOC3, TUBD1, CDC42, ATF4, TMED4, DHPS, PSAT1, SEMA6D, B4GAT1, ZNF280C, C21orf58, ARHGAP32, ZNG1E, NPC2, UGP2, RPL23A, TAOK1, POLR3E, PUM3, DAP, IARS1,
DYNC2H1, EXOC4, NPY1R, MACC1, ACBD5, TDRKH, LRMDA, ARID3A, IGF2BP2, RAB37, HOMER2, MRPL23, SLC67A2

Decreased expression (116):
- SHISA4 (shisa family member 4)
- DNAH10 (dynein axonemal heavy chain 10)
- INHBE (inhibin subunit beta E)
- SMARCE1 (SWI/SNF related BAF chromatin remodeling complex subunit E1)
- BMP2K (BMP2 inducible kinase)
- KCNJ13 (potassium inwardly rectifying channel subfamily J member 13)
- VCP (valosin containing protein)
- ADAMTS18 (ADAM metallopeptidase with thrombospondin type 1 motif 18)
- NKD1 (NKD inhibitor of Wnt signaling pathway 1)
- DUSP28 (dual specificity phosphatase 28)
- BRINP2 (BMP/retinoic acid inducible neural specific 2)
- ANAPC13 (anaphase promoting complex subunit 13)
- RUVBL2 (RuvB like AAA ATPase 2)
- ADGRL4 (adhesion G protein-coupled receptor L4)
- CEP85 (centrosomal protein 85)
- CYP2F1 (cytochrome P450 family 2 subfamily F member 1)
- DUSP26 (dual specificity phosphatase 26)
- CFAP54 (cilia and flagella associated protein 54)
- TNFRSF1B (TNF receptor superfamily member 1B)
- DDX47 (DEAD-box helicase 47)
- LYNX1 (Ly6/neurotoxin 1)
- TNMD (tenomodulin)
- SNTB1 (syntrophin beta 1)
- TBX15 (T-box transcription factor 15)
- FAM90A1 (family with sequence similarity 90 member A1)
- MOGAT3 (monoacylglycerol O-acyltransferase 3)
- MAP3K4 (mitogen-activated protein kinase kinase kinase 4)
- RNASEL (ribonuclease L)
- MICALL2 (MICAL like 2)
- FOXP2 (forkhead box P2)
- ZGLP1 (zinc finger GATA like protein 1)
- IRF2-DT (IRF2 divergent transcript)
- ZNF750 (zinc finger protein 750)
- SMIM17 (small integral membrane protein 17)
- APOA1 (apolipoprotein A1)
- CNGB3 (cyclic nucleotide gated channel subunit beta 3)
- PLA2G2A (phospholipase A2 group IIA)
- IHO1 (interactor of HORMAD1 1)
- WNT4 (Wnt family member 4)
- EXD1 (exonuclease 3'-5' domain containing 1)
- PCP4L1 (Purkinje cell protein 4 like 1)
- ERICH6 (glutamate rich 6)
- CXCR2 (C-X-C motif chemokine receptor 2)
- HPSE (heparanase)
- NTMT2 (N-terminal Xaa-Pro-Lys N-methyltransferase 2)
- TDRD7 (tudor domain containing 7)
- EXD2 (exonuclease 3'-5' domain containing 2)
- CIMAP2 (ciliary microtubule associated protein 2)
- NR4A2 (nuclear receptor subfamily 4 group A member 2)
- FAM50B (family with sequence similarity 50 member B)
- ZNF853 (zinc finger protein 853)
- CKS1B (CDC28 protein kinase regulatory subunit 1B)
- PLTP (phospholipid transfer protein)
- PRPF19 (pre-mRNA processing factor 19)
- CHST1 (carbohydrate sulfotransferase 1)
- LTN1 (listerin E3 ubiquitin protein ligase 1)
- LSM6 (LSM6 homolog, U6 small nuclear RNA and mRNA degradation associated)
- ANKRD13D (ankyrin repeat domain 13D)
- FLYWCH2 (FLYWCH family member 2)
- AHCTF1 (AT-hook containing transcription factor 1)
- ZC3H11A (zinc finger CCCH-type containing 11A)
- SEPTIN4 (septin 4)
- RGPD8 (RANBP2 like and GRIP domain containing 8)
- PTGER3 (prostaglandin E receptor 3)
- PRIMA1 (proline rich membrane anchor 1)
- HEY1 (hes related family bHLH transcription factor with YRPW motif 1)
- WBP2NL (WBP2 N-terminal like)
- PCDHGA5 (protocadherin gamma subfamily A, 5)
- TAC1 (tachykinin precursor 1)
- MX1 (MX dynamin like GTPase 1)
- SRSF3 (serine and arginine rich splicing factor 3)
- BUB1B-PAK6 (BUB1B-PAK6 readthrough)
- TMEM98 (transmembrane protein 98)
- TUBB4B (tubulin beta 4B class IVb)
- RAB3A (RAB3A, member RAS oncogene family)
- CCNT2 (cyclin T2)
- BSDC1 (BSD domain containing 1)
- ELL (elongation factor for RNA polymerase II)
- PLAAT5 (phospholipase A and acyltransferase 5)
- JPH4 (junctophilin 4)
- FAM133A (family with sequence similarity 133 member A)
- ARHGEF25 (Rho guanine nucleotide exchange factor 25)
- HNRNPM (heterogeneous nuclear ribonucleoprotein M)
- TXNIP (thioredoxin interacting protein)
- SPDYE18 (speedy/RINGO cell cycle regulator family member E18)
- GUCY2C (guanylate cyclase 2C)
- PPP1R3F (protein phosphatase 1 regulatory subunit 3F)
- TLCD4 (TLC domain containing 4)
- CLDND1 (claudin domain containing 1)
- MIER2 (MIER family member 2)
- VSTM4 (V-set and transmembrane domain containing 4)
- SFXN5 (sideroflexin 5)
- GPA33 (glycoprotein A33)
- CNST (consortin, connexin sorting protein)
- ATP2A2 (ATPase sarcoplasmic/endoplasmic reticulum Ca2+ transporting 2)
- VPS35L (VPS35 endosomal protein sorting factor like)
- VPS72 (vacuolar protein sorting 72 homolog)
- AARS2 (alanyl-tRNA synthetase 2, mitochondrial)
- CD99 (CD99 molecule (Xg blood group))
- CRPPA (CDP-L-ribitol pyrophosphorylase A)
- TNFAIP8L2-SCNM1 (TNFAIP8L2-SCNM1 readthrough)
- C3orf52 (chromosome 3 open reading frame 52)
- KCNJ3 (potassium inwardly rectifying channel subfamily J member 3)
- PC (pyruvate carboxylase)
- TIGD4 (tigger transposable element derived 4)
- ZNF608 (zinc finger protein 608)
- SCN4B (sodium voltage-gated channel beta subunit 4)
- GNG7 (G protein subunit gamma 7)
- ZNF319 (zinc finger protein 319)
- SELENBP1 (selenium binding protein 1)
- WSB1 (WD repeat and SOCS box containing 1)
- ZNF875 (zinc finger protein 875)
- AMPD2 (adenosine monophosphate deaminase 2)
- MARCKSL1 (MARCKS like 1)
- TMEM108 (transmembrane protein 108)
- APH1B (aph-1B gamma-secretase subunit)
